Organism: Homo sapiens
Source: Enrichr library Proteomics Drug Atlas 2023
Set type: proteins whose abundance changes after treatment with a compound
Resource: https://www.nature.com/articles/s41587-022-01539-0

Up-regulated or higher (145):
- SNTB1 (syntrophin beta 1)
- BAIAP2 (BAR/IMD domain containing adaptor protein 2)
- KHDRBS3 (KH RNA binding domain containing, signal transduction associated 3)
- PPP1R15B (protein phosphatase 1 regulatory subunit 15B)
- NOP10 (NOP10 ribonucleoprotein)
- GRHPR (glyoxylate and hydroxypyruvate reductase)
- DGKD (diacylglycerol kinase delta)
- CCDC167 (coiled-coil domain containing 167)
- SEMG2 (semenogelin 2)
- MCFD2 (multiple coagulation factor deficiency 2, ER cargo receptor complex subunit)
- GINS4 (GINS complex subunit 4)
- NUCKS1 (nuclear casein kinase and cyclin dependent kinase substrate 1)
- CTNND2 (catenin delta 2)
- EWSR1 (EWS RNA binding protein 1)
- DYNLT1 (dynein light chain Tctex-type 1)
- ATG101 (autophagy related 101)
- CDKN3 (cyclin dependent kinase inhibitor 3)
- CTTN (cortactin)
- CCDC14 (coiled-coil domain containing 14)
- TMEM70 (transmembrane protein 70)
- PKD2 (polycystin 2, transient receptor potential cation channel)
- AZGP1 (alpha-2-glycoprotein 1, zinc-binding)
- METAP2 (methionyl aminopeptidase 2)
- THAP9 (THAP domain containing 9)
- PROSER3 (proline and serine rich 3)
- CEP72 (centrosomal protein 72)
- GOLM1 (golgi membrane protein 1)
- MATR3 (matrin 3)
- RPL37A (ribosomal protein L37a)
- METTL22 (methyltransferase 22, Kin17 lysine)
- ZNF691 (zinc finger protein 691)
- MALSU1 (mitochondrial assembly of ribosomal large subunit 1)
- SEPTIN11 (septin 11)
- GPRC5A (G protein-coupled receptor class C group 5 member A)
- DBNL (drebrin like)
- CCAR2 (cell cycle and apoptosis regulator 2)
- HERC3 (HECT and RLD domain containing E3 ubiquitin protein ligase 3)
- RPS27L (ribosomal protein S27 like)
- ABCD4 (ATP binding cassette subfamily D member 4)
- ENO1 (enolase 1)
- ARFIP1 (ARF interacting protein 1)
- CAPRIN1 (cell cycle associated protein 1)
- SPINT2 (serine peptidase inhibitor, Kunitz type 2)
- TRMT112 (tRNA methyltransferase activator subunit 11-2)
- RUSC1 (RUN and SH3 domain containing 1)
- CDC45 (cell division cycle 45)
- TWSG1 (twisted gastrulation BMP signaling modulator 1)
- CCT6A (chaperonin containing TCP1 subunit 6A)
- SERINC5 (serine incorporator 5)
- ARHGEF17 (Rho guanine nucleotide exchange factor 17)
- DHRSX (dehydrogenase/reductase X-linked)
- TENT5A (terminal nucleotidyltransferase 5A)
- COL6A3 (collagen type VI alpha 3 chain)
- CHAF1A (chromatin assembly factor 1 subunit A)
- MCM3 (minichromosome maintenance complex component 3)
- SPRED2 (sprouty related EVH1 domain containing 2)
- SART3 (spliceosome associated factor 3, U4/U6 recycling protein)
- SPCS1 (signal peptidase complex subunit 1)
- XTBD1 (XRN2 binding domain containing 1)
- CEP57 (centrosomal protein 57)
- KMT2B (lysine methyltransferase 2B)
- SLC27A3 (solute carrier family 27 member 3)
- HSCB (HscB mitochondrial iron-sulfur cluster cochaperone)
- TRIM62 (tripartite motif containing 62)
- SET (SET nuclear proto-oncogene)
- PDK1 (pyruvate dehydrogenase kinase 1)
- PTPRD (protein tyrosine phosphatase receptor type D)
- SLC6A17 (solute carrier family 6 member 17)
- KAT5 (lysine acetyltransferase 5)
- CYFIP1 (cytoplasmic FMR1 interacting protein 1)
- B2M (beta-2-microglobulin)
- DTWD1 (DTW motif tRNA-uridine aminocarboxypropyltransferase 1)
- SLC71A2 (solute carrier family 71 member 2)
- PRKCB (protein kinase C beta)
- SLC43A3 (solute carrier family 43 member 3)
- MON1A (MON1 vesicular trafficking associated A)
- MITD1 (microtubule interacting and trafficking domain containing 1)
- SPTB (spectrin beta, erythrocytic)
- HBA1 (hemoglobin subunit alpha 1)
- SCAPER (S-phase cyclin A associated protein in the ER)
- ODC1 (ornithine decarboxylase 1)
- HNRNPK (heterogeneous nuclear ribonucleoprotein K)
- GLT8D2 (glycosyltransferase 8 domain containing 2)
- URGCP (upregulator of cell proliferation)
- NDOR1 (NADPH dependent diflavin oxidoreductase 1)
- LINGO1 (leucine rich repeat and Ig domain containing 1)
- NDUFAF6 (NADH:ubiquinone oxidoreductase complex assembly factor 6)
- RPL26 (ribosomal protein L26)
- THOC3 (THO complex subunit 3)
- CRIM1 (cysteine rich transmembrane BMP regulator 1)
- EEF2 (eukaryotic translation elongation factor 2)
- JAGN1 (jagunal vesicle mediated transporter 1)
- TMED4 (transmembrane p24 trafficking protein 4)
- NDUFA3 (NADH:ubiquinone oxidoreductase subunit A3)
- MEST (mesoderm specific transcript)
- SAMTOR (S-adenosylmethionine sensor upstream of mTORC1)
- LAPTM4A (lysosomal protein transmembrane 4 alpha)
- MAT1A (methionine adenosyltransferase 1A)
- DENND4A (DENN domain containing 4A)
- TERF1 (telomeric repeat binding factor 1)
- FAM241A (family with sequence similarity 241 member A)
- MCM7 (minichromosome maintenance complex component 7)
- WDR18 (WD repeat domain 18)
- DUOX1 (dual oxidase 1)
- FAM171B (family with sequence similarity 171 member B)
- WDR90 (WD repeat domain 90)
- TMEM14C (transmembrane protein 14C)
- RABEP1 (rabaptin, RAB GTPase binding effector protein 1)
- USP31 (ubiquitin specific peptidase 31)
- LRRCC1 (leucine rich repeat and coiled-coil centrosomal protein 1)
- GNAI1 (G protein subunit alpha i1)
- HMGB2 (high mobility group box 2)
- COL11A1 (collagen type XI alpha 1 chain)
- RASSF3 (Ras association domain family member 3)
- ZNF417 (zinc finger protein 417)
- TMEM63A (transmembrane protein 63A)
- GPBP1L1 (GC-rich promoter binding protein 1 like 1)
- TMOD2 (tropomodulin 2)
- HIVEP1 (HIVEP zinc finger 1)
- C1QTNF3 (C1q and TNF related 3)
- POLR2H (RNA polymerase II, I and III subunit H)
- RPL27 (ribosomal protein L27)
- COMMD2 (COMM domain containing 2)
- USP19 (ubiquitin specific peptidase 19)
- KIAA1210 (KIAA1210)
- NPHP1 (nephrocystin 1)
- MYT1 (myelin transcription factor 1)
- WDR12 (WD repeat domain 12)
- ABHD17A (abhydrolase domain containing 17A, depalmitoylase)
- NR2F6 (nuclear receptor subfamily 2 group F member 6)
- APOE (apolipoprotein E)
- HAUS7 (HAUS augmin like complex subunit 7)
- FAM76A (family with sequence similarity 76 member A)
- APOB (apolipoprotein B)
- RBM3 (RNA binding motif protein 3)
- NIPSNAP1 (nipsnap homolog 1)
- PIK3CD (phosphatidylinositol-4,5-bisphosphate 3-kinase catalytic subunit delta)
- ATG4C (autophagy related 4C cysteine peptidase)
- ARFGEF1 (ARF guanine nucleotide exchange factor 1)
- SEMA6B (semaphorin 6B)
- POLD2 (DNA polymerase delta 2, accessory subunit)
- EGFL7 (EGF like domain multiple 7)
- PPAT (phosphoribosyl pyrophosphate amidotransferase)
- RING1 (ring finger protein 1)
- CENPK (centromere protein K)

Down-regulated or lower (144):
- F13A1 (coagulation factor XIII A chain)
- NFKBIL1 (NFKB inhibitor like 1)
- DDAH2 (DDAH family member 2, ADMA-independent)
- ARPP19 (cAMP regulated phosphoprotein 19)
- LACC1 (laccase domain multifunctional purine nucleosidase 1)
- MAPKBP1 (mitogen-activated protein kinase binding protein 1)
- CD40 (CD40 molecule)
- IFIT1 (interferon induced protein with tetratricopeptide repeats 1)
- MLH3 (mutL homolog 3)
- BAD (BCL2 associated agonist of cell death)
- ZNF711 (ZFX family zinc finger ZNF711)
- TUB (TUB bipartite transcription factor)
- SLC25A21 (solute carrier family 25 member 21)
- HSH2D (hematopoietic SH2 domain containing)
- GCC1 (GRIP and coiled-coil domain containing 1)
- MARCKS (myristoylated alanine rich protein kinase C substrate)
- SLC43A2 (solute carrier family 43 member 2)
- SPEG (striated muscle enriched protein kinase)
- TATDN2 (TatD DNase domain containing 2)
- MMP14 (matrix metallopeptidase 14)
- SLC2A13 (solute carrier family 2 member 13)
- RNF170 (ring finger protein 170)
- LPCAT4 (lysophosphatidylcholine acyltransferase 4)
- PHF8 (PHD finger protein 8)
- PEX2 (peroxisomal biogenesis factor 2)
- DOLK (dolichol kinase)
- PGGHG (protein-glucosylgalactosylhydroxylysine glucosidase)
- MARCKSL1 (MARCKS like 1)
- DCAF5 (DDB1 and CUL4 associated factor 5)
- ATL1 (atlastin GTPase 1)
- PER1 (period circadian regulator 1)
- CDC42EP3 (CDC42 effector protein 3)
- UBE2W (ubiquitin conjugating enzyme E2 W)
- TMEM41B (transmembrane protein 41B)
- ZRSR2 (zinc finger CCCH-type, RNA binding motif and serine/arginine rich 2)
- COQ10B (coenzyme Q10B)
- ALG3 (ALG3 alpha-1,3- mannosyltransferase)
- LYPD3 (LY6/PLAUR domain containing 3)
- DPYSL2 (dihydropyrimidinase like 2)
- DGCR2 (DiGeorge syndrome critical region gene 2)
- EML3 (EMAP like 3)
- KIF26A (kinesin family member 26A)
- KLC1 (kinesin light chain 1)
- ICAM1 (intercellular adhesion molecule 1)
- CSGALNACT2 (chondroitin sulfate N-acetylgalactosaminyltransferase 2)
- CAPRIN2 (caprin family member 2)
- LASP1 (LIM and SH3 protein 1)
- CSNK1G1 (casein kinase 1 gamma 1)
- SNAP91 (synaptosome associated protein 91)
- CLN8 (CLN8 transmembrane ER and ERGIC protein)
- KBTBD2 (kelch repeat and BTB domain containing 2)
- WASF3 (WASP family member 3)
- FZR1 (fizzy and cell division cycle 20 related 1)
- SLC25A26 (solute carrier family 25 member 26)
- ICAM5 (intercellular adhesion molecule 5)
- SLC25A30 (solute carrier family 25 member 30)
- WDR45 (WD repeat domain 45)
- GALNT4 (polypeptide N-acetylgalactosaminyltransferase 4)
- KLC3 (kinesin light chain 3)
- VWDE (von Willebrand factor D and EGF domains)
- KLF13 (KLF transcription factor 13)
- LOC400499
- ARHGAP28 (Rho GTPase activating protein 28)
- ST6GAL1 (ST6 beta-galactoside alpha-2,6-sialyltransferase 1)
- MLXIPL (MLX interacting protein like)
- PFDN1 (prefoldin subunit 1)
- MKNK2 (MAPK interacting serine/threonine kinase 2)
- STRIP2 (striatin interacting protein 2)
- USP45 (ubiquitin specific peptidase 45)
- FOSB (FosB proto-oncogene, AP-1 transcription factor subunit)
- MKRN3 (makorin ring finger protein 3)
- PDLIM3 (PDZ and LIM domain 3)
- TGFB1I1 (transforming growth factor beta 1 induced transcript 1)
- TFPI (tissue factor pathway inhibitor)
- TIMM23B (translocase of inner mitochondrial membrane 23 homolog B)
- ZNF700 (zinc finger protein 700)
- MSRB2 (methionine sulfoxide reductase B2)
- FANCE (FA complementation group E)
- FLII (FLII actin remodeling protein)
- CYP1A1 (cytochrome P450 family 1 subfamily A member 1)
- MRPL32 (mitochondrial ribosomal protein L32)
- TACSTD2 (tumor associated calcium signal transducer 2)
- RPL36A (ribosomal protein L36a)
- ZNF22 (zinc finger protein 22)
- VCF1 (VCP nuclear cofactor family member 1)
- GK (glycerol kinase)
- RYK (receptor like tyrosine kinase)
- TRAPPC6A (trafficking protein particle complex subunit 6A)
- SNX11 (sorting nexin 11)
- CDKN1B (cyclin dependent kinase inhibitor 1B)
- NAT1 (N-acetyltransferase 1)
- PLAUR (plasminogen activator, urokinase receptor)
- DAP (death associated protein)
- ATP7B (ATPase copper transporting beta)
- KLHL29 (kelch like family member 29)
- ZNF697 (zinc finger protein 697)
- SERINC3 (serine incorporator 3)
- PXN (paxillin)
- SGTB (small glutamine rich tetratricopeptide repeat co-chaperone beta)
- TMSB10 (thymosin beta 10)
- ZNF227 (zinc finger protein 227)
- RBM48 (RNA binding motif protein 48)
- BDH2 (3-hydroxybutyrate dehydrogenase 2)
- MAN2A2 (mannosidase alpha class 2A member 2)
- SYNPO (synaptopodin)
- SLC26A6 (solute carrier family 26 member 6)
- GRAMD2A (GRAM domain containing 2A)
- OPHN1 (oligophrenin 1)
- FTH1 (ferritin heavy chain 1)
- TVP23C (trans-golgi network vesicle protein 23 homolog C)
- KLHDC10 (kelch domain containing 10)
- ZXDC (ZXD family zinc finger C)
- GGT1 (gamma-glutamyltransferase 1)
- PKHD1L1 (PKHD1 like 1)
- NR4A1 (nuclear receptor subfamily 4 group A member 1)
- TRAF3 (TNF receptor associated factor 3)
- F10 (coagulation factor X)
- ETNK2 (ethanolamine kinase 2)
- SEC22A (SEC22 homolog A, vesicle trafficking protein)
- SP4 (Sp4 transcription factor)
- NUCB1 (nucleobindin 1)
- JUN (Jun proto-oncogene, AP-1 transcription factor subunit)
- METAP1D (methionyl aminopeptidase type 1D, mitochondrial)
- SP140L (SP140 like nuclear body protein)
- TMEM87B (transmembrane protein 87B)
- ZMAT3 (zinc finger matrin-type 3)
- AREG (amphiregulin)
- CCDC102A (coiled-coil domain containing 102A)
- ZNF264 (zinc finger protein 264)
- ERCC5 (ERCC excision repair 5, endonuclease)
- NDRG1 (N-myc downstream regulated 1)
- FSIP2 (fibrous sheath interacting protein 2)
- ZNF761 (zinc finger protein 761)
- TMEM68 (transmembrane protein 68)
- DOLPP1 (dolichyldiphosphatase 1)
- NBR1 (NBR1 autophagy cargo receptor)
- ADIRF (adipogenesis regulatory factor)
- MCRIP1 (MAPK regulated corepressor interacting protein 1)
- E4F1 (E4F transcription factor 1)
- CEP295 (centrosomal protein 295)
- ARL14EPL (ARF like GTPase 14 effector protein like)
- BCL9 (BCL9 transcription coactivator)
- ERCC6L2 (ERCC excision repair 6 like 2)
- STEAP2 (STEAP2 metalloreductase)

Gene list: LP-533401
